carbachol
Homo sapiens, DSigDB

Evidence: expression signature from Connectivity Map microarrays

Down in HL60 cells (2):
CCL2, ENPP2

Up in HL60 cells (19):
- FPR1 (formyl peptide receptor 1)
- IL1R2 (interleukin 1 receptor type 2)
- PER1 (period circadian regulator 1)
- CD163 (CD163 molecule)
- FLT3 (fms related receptor tyrosine kinase 3)
- VSIG4 (V-set and immunoglobulin domain containing 4)
- TPST1 (tyrosylprotein sulfotransferase 1)
- SAMSN1 (SAM domain, SH3 domain and nuclear localization signals 1)
- TMT1A (thiol methyltransferase 1A)
- ADORA3 (adenosine A3 receptor)
- KLF9 (KLF transcription factor 9)
- CCL20 (C-C motif chemokine ligand 20)
- ZBTB16 (zinc finger and BTB domain containing 16)
- RHOH (ras homolog family member H)
- TSC22D3 (TSC22 domain family member 3)
- MAFB (MAF bZIP transcription factor B)
- KANK1 (KN motif and ankyrin repeat domains 1)
- FKBP5 (FKBP prolyl isomerase 5)
- SDC2 (syndecan 2)

Up in PC3 cells (7):
HSPA5, SEL1L, DNAJC3, CTH, TMEM50B, DNAJB9, SLC7A11
